Gene set: Minipromoter strains hprt generated novel, PMC6456315 (Table2)
Species: Homo sapiens
Database: Enrichr library Table Mining of CRISPR Studies
Study: PMC6456315
Set type: hits from tables of published CRISPR screens

Genes (11):
- FEV (FEV transcription factor, ETS family member)
- GPR88 (G protein-coupled receptor 88)
- NR2E1 (nuclear receptor subfamily 2 group E member 1)
- OLIG1 (oligodendrocyte transcription factor 1)
- PCP2 (Purkinje cell protein 2)
- PITX3 (paired like homeodomain 3)
- S100B (S100 calcium binding protein B)
- SLC6A4 (solute carrier family 6 member 4)
- TNNT1 (troponin T1, slow skeletal type)
- UGT8 (UDP glycosyltransferase 8)
- VXN (vexin)
